Set: GSE173810_0_v_3_igf2_mouse
Species: Mus musculus (genes given as human orthologs)
Database: Harmonizome dataset RummaGEO Gene Perturbation Signatures
Description: wt eb day6 rna seq esc derived embryoid bodies time day 6 type cell line wild vs igf2 ko esc rna seq embryonic stem cells time na type cell line / (RummaGEO, )
Study: GSE173810
Link: https://rummageo.com/term-search?q=GSE173810
Set type: gene perturbation
Association: gene-gene perturbation associations by differential expression of genes across RNA-seq samples from NCBI GEO
Measurement: gene expression by RNA-seq

Increased expression (1489):
DPF1 TUBA1B SRSF2 TSEN2 PLXDC1 NMD3 LRRC47 ACACB PSMD12 MCMBP NOL9 TRMT10C RBM7 RDM1 IFRD2 RNF17 KLHL22 GLB1 SYCE2 CAMK1D WDR12 MDM2 DEPDC7 BCS1L DHX32
PLEKHB1 TRIP13 TEX10 DLAT ESCO2 CTSC HMOX1 CKB B4GALT5 PUS1 CD79A PEPD EN2 AOAH MRPL15 INTS10 DNA2 KYAT3 CLTB PLTP ZC3H12A GPR176 TTC4 TTYH2 MCL1
MAN2B1 KNDC1 TAMALIN DHX16 MFNG ZCCHC8 BLACAT1 GLT1D1 CGREF1 SCFD2 RAPGEF3 ZNF48 KLF5 ADA PERP EMP1 SLC19A1 TTC39B MLH3 MED17 ABCF2 OGDHL HEATR3 CACNA1A ZBTB45
CDC20 ITGB7 TAPBPL TULP2 FGF17 RPL7L1 TASP1 XRCC5 AHSA1 RPN1 LGALS3 CHEK1 GABARAPL2 PURA SF3B3 DDX51 GPA33 PTCD3 PGAP6 RBM44 COPS7A SND1 RPP40 NNAT IER2
CCT6A DDC KLRG2 MTHFD2 GTPBP4 AFG2A RNF10 PISD AIFM1 RASAL3 RFC5 CDC42BPG GEMIN5 ASAP3 LTBP4 OGFOD1 PSAT1 MGME1 ECT2 SLC25A15 MRPL45 EVC2 SRPK1 INTS5 ACP6
GBX2 FKBP6 NOL8 CCDC3 DCAF1 ABCE1 TFAP2C NDOR1 PDK4 ADAM23 RAD54L CDC23 ZNF221 WWOX MRPL16 IMPA2 JAG2 MKRN1 BOP1 DPPA3 N4BP3 TBC1D2 RHOT1 CROCC2 PRPF3
CCDC92B TADA2A AHCY DDX25 HERC4 NR2C2AP SETD4 PSMD1 ARC PIP4K2B FBXO22 CRY1 PIAS2 KRT17 ZMIZ2 ASF1B SUGP2 KPNB1 TMEM64 DPP7 RIGI SLC25A39 TRIML1 NSF SLC1A5
MTHFD1 TBP RRN3 POLI SLC35D2 YBX3 TIGAR IRAK3 RBM34 CTH NOC2L NSUN2 PELP1 SPP1 APOC1 FAM25A ZBBX PSMD2 BSN SEPTIN1 SLC61A1 CNDP2 DBF4 SYT4 TM4SF5
RBM8A CCT4 GCA ADRB3 WDR35 CD9 TM7SF3 GDF1 ECHDC2 PRPS1 RBMXL2 AS3MT ZNF239 POU2F3 IMP4 TRIM63 OXNAD1 PIM1 ARMC6 LEFTY2 PUM3 TCL1A TLE5 LLGL2 UTP15
SSC4D CNNM2 RTKN2 PKP3 CASQ2 SIRT1 NAA20 WNT3A TRIM28 HMMR VDAC1 SMPD4 MRPL19 EIF2S2 TOB1 MCM6 NT5E L3MBTL2 TAF7 PRPF31 HEATR1 ZDHHC23 PLEKHD1 FAM234B AIRE
NIFK CRIPTO NR5A2 TGFBRAP1 PNMA2 TMEM102 HMCES CNOT9 RARS1 GARS1 MREG F2RL1 GLTP HSPBAP1 MRPL18 MCAM CCNA2 RPL19 PHGDH TBC1D13 HVCN1 PHAF1 TRNT1 PPCS MRPL1
ELOVL3 MEP1B ZDHHC18 MIS18BP1 TRIM27 CSE1L POU4F1 HAUS8 ZC3H8 TFDP1 AAR2 MTREX SLC50A1 ABHD17C IL17D TAF5 EZH2 SNU13 VPS35 PLA2G1B BCAS1 ASB6 DDX47 ALDH2 LAMP1
KLHDC4 DNAAF5 SYCE1 OSM MYH3 ICAM1 POU5F1 AIM2 SPAG5 FAM81A PLEKHF2 RIOX2 ZNF296 CACYBP RHOT2 NAT10 CXorf38 SLC17A9 CNPY1 SCRN1 INTS4 MOBP CDC5L CIAO3 TRPM1
IL6R POU4F2 PLAGL1 OR4E2 RAD51 PTGS1 KLK11 FXR1 ATP2A3 POLDIP3 BTLA NOL11 ACOT7 ANXA7 NIP7 TCOF1 FRRS1 DUS2 NUP35 CBX6 FANCA PFKP JARID2 EIF3B NUP85
SFMBT1 LSM1 GLO1 RBM14 PHC1 NHSL3 AUNIP ABCB1 HSP90AB1 DLGAP3 VDAC2 G3BP1 C8orf76 PLAA SUPT20H SMYD4 ERI1 MKS1 DENR CCT5 NXT2 NUP188 CDK5RAP3 SEMA4A WDR55
MOK LAP3 ENC1 IMMT GCLM KLF9 SLC25A13 HELB SPRY4 CENPI MANBA TMX2 ADAT3 UTP14A ZP3 KLF15 GOT2 NAF1 PNO1 PPP1R9B TIMP1 SNX5 PALM3 FOLR1 TOMM70
ABHD3 RSL24D1 PIR INSYN2A MESD TUT1 NVL SMAGP MTAP SLC19A2 AQP3 CWC22 AMHR2 ENOX1 FAM185A CCNC ISY1 RFX2 GNL3 PNLDC1 LHPP PALS2 RIPPLY1 SLC30A1 GINS1
PCOLCE2 NDUFV1 YDJC TAF5L FIG4 SYT9 EPOP GGH MRPS22 EPS8 FAM229A DHODH CDK5RAP1 FCSK SPTLC2 RPA1 MTFR1 UBR7 ATG14 FBXW2 FH PRIM2 ATG9B ESYT3 BUB1B
RAB3IP NOPCHAP1 AFG3L2 E2F2 LMNB1 PRIM1 ALPL USP39 PTGR1 PMM1 SNTB2 SLC25A38 BCL3 IDE PDP2 PHB1 PPIF FABP3 PORCN ASS1 CDC6 EMG1 NOP14 TFB2M MOSPD3
THY1 DARS2 COIL GTF2H1 AICDA AARS1 PRPF4 SURF6 TMEM183A URB2 FASTKD4 JPT2 PIGL FAAH GCNT2 EXOC3L1 VKORC1L1 MTFMT FERRY3 LRRC2 TAF4B TNK2 FAM3C BID POLA2
EIF2A ATP5F1B TANGO6 FARSB PXMP2 C18orf54 MPI ORC1 SYNGR1 SLC26A6 HTRA1 HAT1 DDX20 KIF20A SUSD2 NLRP6 CCNB1 WDR5 UPF3B FXYD1 GTF2H3 KLF10 DRC10 RETSAT LIAS
HSD17B11 EVC NANOS1 POP1 GALNT12 DMC1 USP8 IDH3A SIK1 MRPL10 VPS41 RAB29 CEP57L1 MPC1L REC8 SPRY2 SRPRA C6orf136 PTCHD3 GEMIN6 LRSAM1 AKAP1 RNF138 NUBP2 MAP6
MTRR TMEM69 EFTUD2 MKKS PMPCA TPPP3 UNG DDX24 CEBPA SGSM3 MTF2 CD96 HIBCH APOBEC3H NOP2 DTWD2 TRMT1 ADAMTSL5 ITGAE LBHD1 MPHOSPH10 TUBB3 BAIAP2 SCAMP5 GDF3
RFC2 DNAJA2 RANGAP1 ABCC4 ZNF473 CCDC22 MLLT6 CIAPIN1 TXNIP ATP6V1C1 MORC1 KPNA6 MAD2L1 CELF5 PPAT ANGPTL4 TCEA1 SOD1 PLPBP EIF2S1 GAST EIF2B5 THEM6 SGK1 MAP2K3
ACOT9 MAGOHB ARL14EPL PRPF19 POLRMT GPR160 COG2 PPP1R8 RRM2 PRSS50 RAB26 ZNF622 TIMCC SAP30 BTBD19 SLC7A6OS MAVS PRPH MYL11 RCL1 SNRNP40 HSPA8 MAPT TRH PCSK6
SLC27A5 NUP88 LYAR PNPLA6 EBNA1BP2 WSB2 DGKA GPN3 TTF2 MTMR7 ANO9 POLR1B ERCC2 ZSCAN20 AKAP19 CHMP4C CENPM TUBB4B SNW1 PDCD6 NLN ZFP57 PWP2 ILDR1 SFRP4
MSC NEK2 FPGS ALKBH1 IQGAP3 E2F4 ZNF7 WDR46 RPS6KA1 SNAI3 ECD LSG1 CELF4 RRS1 PTPN3 DPPA5 FBXL14 PDHA1 PIM3 FKBP4 NFATC2IP NLRC4 SLC52A3 SRD5A1 FANCI
WDR75 ACAP1 PGBDF CDCA5 GPX4 SMG5 EXOC6B WDR36 PNP PDSS1 UBA2 EPHA1 EPHA2 PNPO SLC28A1 PLCG2 M6PR C1orf216 SHFL LACTB2 NCKAP1L CACNB1 MAT2A VMA22 PPM1G
GPBP1L1 PSMD11 RANBP17 GFM1 RPS2 DRG1 APRT ESF1 ITGB4 POGLUT1 NOL6 ZBTB44 KBTBD11 POLR3G NR0B1 MPHOSPH8 TTI2 MAFA CRELD1 CRYBG2 TEX11 KCNH3 INPP5D NOC3L SLC29A1
KCMF1 CTPS1 AMT KAT6B AK7 CEP55 NPM1 DKC1 FMN2 GLYCTK BHLHA15 ZMYND19 RTCB PRMT9 ACO2 ALDH1B1 ADAT1 HSD17B14 HBEGF TDRP C1QTNF5 WDR18 MTFR2 CCT7 BDH2
DNAJC11 DDX18 DBR1 WWP2 PRMT3 HMGXB4 GRTP1 CCNB1IP1 RBFA PPA1 LIG1 ARRDC2 TBCCD1 TUFM BCAT1 PPID BCL6B MCM5 ISLR2 GOLGA7 ASNS SFR1 ASH2L MROH6 DNAH8
TLX3 LIPH FASTKD5 PLA2G10 THUMPD3 ARHGAP9 MMACHC APLP1 GADD45GIP1 NOM1 DMRT1 KLK10 TSR1 PDCD11 AVPI1 GPR83 GAB1 VIPAS39 YARS1 TTC27 ACADM BAP1 FBXO15 CEP57 ALG13
LAS1L LAPTM5 FAM178B URB1 GTF2H4 DUS1L SLC44A4 RRP9 WASHC5 USP36 TRMT6 AARS2 STAT6 HES2 LPAR5 CGAS SLC9B2 PEX5 CHCHD4 ABT1 TMEM59L PRUNE2 CWC25 DDX28 COX11
YRDC DNAJC21 BST2 TRIM71 PTCH2 HAGH LAGE3 CEP85 HSPD1 TIMM8A MTNR1B TIPIN TRMT44 DDX27 STAC2 MXD3 EED KCTD6 UBQLN4 ANKRD33B AP1B1 FKBP5 DYRK3 ABTB3 SEMA4B
RIOK2 DEPTOR STMN2 GID8 PMAIP1 TACR1 KLF2 RCC2 FANCD2 ADH5 MARS1 EEF1E1 ANXA11 LSM4 DDX52 MRPS2 CCT8 XTBD1 PSMD7 GPATCH3 USP1 TKT RRP1B NOAZFP NIF3L1
METTL6 PARP9 MYBL2 MRAS BDH1 ORC5 MRI1 DDX1 PIF1 TKTL2 METTL13 BARD1 CKAP2 ETV5 NUDT19 ST13 TBL3 WARS1 NOTUM NKRF HNRNPF TMEM63C DNAJA3 RARG ADSL
NAPSA XAB2 WDR77 SRRT SOD2 NOS1 HSF2BP RAD23A PYCR2 CUL2 PRDM14 WDR3 DUOX1 TMA16 GART RARS2 SRXN1 SRFBP1 ZFP42 PLA2G15 BCAM HEXB TARS1 ETNK2 MRPL37
PRR3 HCN2 PHOSPHO1 MED26 TARS2 MINDY1 THTPA L1TD1 CARS1 KLF4 MPV17L PIWIL1 CLUH METTL5 BMAL1 MLXIPL FASTKD2 RIPK3 PPP4R1 KIF2C GSR DOCK3 CMAS PC NOP58
RASA4 PLK3 UTP6 UQCRC1 DIMT1 TMEM192 SLC6A8 PDXK JADE1 ATG2A RHCE GNPDA1 GLS2 KRR1 FGFBP1 ZKSCAN5 SH3GL2 POMK SLC25A19 DAXX C1QBP RINL GRIK3 AVEN NOL10
PSMB3 KCNH4 UCK2 CBS RERG LIPE N4BP1 CTBP2 FARSA CDT1 GRWD1 NUGGC DDX56 RBM28 GINS4 RBM48 XYLB CARS2 FMNL1 SLC4A11 SLC17A7 HORMAD2 PSMB10 TWNK AGTRAP
GLA FGF4 IRF2BPL MSH2 MAK16 ESPL1 DDX10 MED21 EMC8 DEF6 SLC25A33 PARP1 HOOK2 AGA SKA3 FBXO17 DEK RAD51AP1 GALM HSPA4 CAD CDKN1A WRNIP1 MMP24 FASTKD3
GPX6 PPRC1 TFB1M SHQ1 NOP9 HSPA1A ERCC6L SLC5A5 TDRD12 DDX43 KCNK5 SLC7A7 MYPN ATP13A4 CKMT1B CEBPZ AOPEP ALDH9A1 GEMIN4 NPPC TERF1 CSNK2A2 CHEK2 SLC71A1 WDTC1
UBA1 ARHGAP30 TRIM7 CALHM6 FOXR1 PRMT7 E2F1 ETF1 EIF2D CCNF NDUFS1 GJB3 EFL1 NLE1 PAK1IP1 METAP1 PGS1 BFAR SUMF1 BSPRY PIP5KL1 TMEM38B CHLSN SENP3 CTCFL
NUCLEOLIN CDX1 DEDD2 B4GALT6 RSL1D1 ARL8B CISD3 TFEB PRRT3 MCM3 PIWIL2 TAMM41 NEUROD1 LRRC57 NLRP14 ELAC2 MYBBP1A SLC18B1 FASTKD1 GTSE1 GRK6 DUS3L ZNF598 ETV4 AEN
EEF1D TONSL ACTR8 DIS3 CPT1A CRIP1 CRYAA TRIM25 DNAJC19 TMC6 CPSF1 NARS1 YTHDF1 PPP2R5A LOC107985101 HSPA9 POMT1 ABCF1 C3orf38 KAT2A HORMAD1 BICRAL ADSS2 DEF8 NMNAT2
B3GNT7 KLF16 POLR2B PLEKHA3 GIN1 BYSL MAPKAPK3 ABHD14A GTF2E1 DCTD ATIC KCNIP2 TXNRD1 BPNT1 NOB1 ZFYVE28 UBXN2A AXIN2 INTS7 MCM2 DDX4 MS4A14 POC1A SLC26A1 RBM19
CLMB EAF1 PLA2G6 SMPDL3B METTL18 KICS2 SLC25A5 SLC9B1 CLPB ROBO4 IMPDH2 NDUFA12 MEI4 SOCS3 CCNE1 RAB3A STRA8 PID1 CYB5B SART3 POLDIP2 UTP4 RCC1 DTX3L XRCC6
SDHA SPNS1 PSME3 PYGO2 GATAD2A TAF1C SAMM50 RNGTT MTLN PRPSAP1 TULP3 ATP6V0E2 CAMKK2 GTPBP3 SLC39A4 PRKCG ISYNA1 DAPP1 PPIL1 DHFR B3GNT3 RRP12 LMNB2 POLR1C ISG20L2
KARS1 SLC5A11 ZNHIT6 MITF CABP1 GTF3C2 NQO1 SGO1 ZFHX2 ZWILCH USP10 RANGRF ATXN7L3 TBC1D10B NKX6-3 ATF7IP2 SLC3A2 TXLNG SLC25A12 TGM1 TRIML2 BCAT2 EIF4EBP1 ST8SIA6 COG8
SKAP2 ACSBG2 BCLAF3 RRP8 NUFIP1 TMC8 TMEM231 ATP23 ANKRD35 RPL10L PDCD10 MRPS5 LIPT1 TRIM6 CENPO PLK5 METTL16 PWP1 GRHL3 DAZL GSDMD THOC5 DNMT3L PGC LRRC34
HSPB1 ATP5F1A RIC3 GLUD1 CYB5R1 SLC25A26 REXO2 SLC12A8 GOT1 IRAG2 ALDH5A1 CSRNP1 MIF4GD CHTF18 MESP2 DYNLT4 NANOG TCEA3 RND1 DDX11 ZP2 DPPA2 URI1 OLA1 CYC1
NOLC1 ZBTB32 ZW10 POLR1G ZNRF2 BNIP5 PPM1J RABIF ODC1 IGIP ACER2 TRIM16 TOMM34 PRMT5 HROB DNTTIP2 UMPS QDPR ATOH1 LRP11 EXO1 NEXMIF G6PD HSPA14 MSH6
FTSJ3 PRPS2 C17orf67 NFYC NPEPPS ATP1A3 FZD9 OTUD6B CLGN C16orf54 MTG2 UBE2D3 GFM2 PLAC9 USP5 ACY1 GCSH SLC25A32 UBAC1 ESRRB SPTBN4 KIAA0408 ADAD2 NFU1 AQR
AGK FBXO5 SCN3A ATP6V1B2 TRIM13 DMTN CSTF1 PRCD TTPA GLP1R AK2 CCT3 SDC4 SLBP NODAL NEFH LRRC31 TAF1D ARL6IP5 FBXO7 UHRF1 RAD17 COXFA4L3 P2RX5 FIZ1
ATG16L1 AKR1B1 NFKBID PNPT1 ZSWIM1 ATMIN GRSF1 CDYL2 RPP25 TNNI3 DDX39A SIGIRR POLR1A SLC7A5 IFRD1 ICOSLG SLC8B1 DCLRE1A CHCHD10 AP3B2 SLC37A1 FSAF1 MED19 SRM MCM10
MAT2B TRUB1 NOC4L SEPHS2 TLE6 HELQ FAABTP NUP93 STEAP1 KAT2B NLRP12 ORC2 ITPK1 ADI1 MCPH1 MTCL3 HTATIP2 RNASEH1 RUVBL1 CCT2 UPP1 EXOSC9 YWHAG TRIP10 HSPH1
CHD1L HPDL GLE1 ENPP4 LONP1 PRELID3B SESN2 GTF2E2 KANK3 MTFP1 WDR43 MAGEB16 JAM2 GSTO1 CRNKL1 CABS1 NIBAN1 SLC35F2 SET PES1 ALDH4A1 DNASE2 RECQL4 PLCD3 MYO19
ETAA1 XAF1 COBL MPZL2 CRMP1 CORO6 CYP11A1 CCND1 EPB41L4B SMYD5 AGPAT2 SHMT1 SNCG PLCB4 TCF15 NECAP1 SUPV3L1 CENPV APOBEC1 THOC3 FBXO31 TESK2 PDHB LNX2 HECTD3
UBTF BIN2 SYNGR3 PABPC4 ENOPH1 HSP90AA1 CBX7 LTV1 POLR3E ORMDL2 ZPR1 ATP13A1 RASGRP2 RTEL1 SERBP1 ADAP1 DDX21 FBXW7 MTO1 ENTPD6 UBE2S MUC17 PMEL CEACAM20 PEX11A
TFCP2L1 PDE12 TNFRSF1B MYH13 NPHS1 LARP1B GJB5 NADK HIRA NUP133 RNF4 STEAP3 INO80E KAT7

Decreased expression (1472):
A3GALT2, ABAT, ABCA7, ABCD4, ABHD16A, ABHD18, ABHD6, ABL1, ABLIM1, ABRAXAS2, ACCS, ACHE, ACKR1, ACKR5, ACOT12, ACP2, ACSS2, ACTA1, ACTN1, ACVR1, ADAM10, ADAMTS1, ADAMTS10, ADAMTS12, ADAMTS15,
ADAMTS17, ADAMTS3, ADAMTS7, ADAMTSL2, ADCY4, ADCY6, ADCY8, ADCYAP1R1, ADD3, ADGB, ADGRL2, ADM, ADORA1, ADRA2B, ADSS1, AEBP1, AFAP1, AFAP1L1, AFP, AGBL3, AGER, AGPAT4, AHCYL1, AIF1L, AK3,
AKAP5, AKAP8L, AKR1E2, AKT3, ALG8, AMBP, AMFR, AMOT, AMOTL1, AMOTL2, AMZ2, ANAPC2, ANGPT2, ANGPTL2, ANK3, ANKFN1, ANKH, ANKRD44, ANKRD50, ANO1, ANO10, ANTXR1, ANTXR2, ANXA2, APBB1,
APH1B, APLNR, APOM, APP, APPL2, AQP1, AQP7, ARAP3, ARB2A, ARFGAP2, ARFGAP3, ARHGAP17, ARHGAP28, ARHGAP29, ARHGAP33, ARHGEF17, ARHGEF2, ARHGEF25, ARHGEF40, ARHGEF9, ARID1B, ARID3A, ARID3B, ARL4C, ARMCX2,
ARMCX3, ARMCX6, ARMH4, ARRB1, ARSA, ASAH2, ASAP2, ASXL3, ATAT1, ATF3, ATF5, ATG12, ATG16L2, ATOSA, ATP6AP1, ATRNL1, ATXN7, ATXN7L3B, AUH, AUTS2, AXL, B3GLCT, B3GNT5, B4GALT2, B4GALT4,
BAG2, BAHD1, BAIAP2L1, BAMBI, BAZ2B, BBS1, BBS9, BCL2, BCL2L11, BCO1, BCOR, BICC1, BIN1, BLCAP, BMF, BMI1, BMP1, BMP2, BMP5, BNIP2, BNIP3, BNIP3L, BPNT2, BRD3, BRIP1,
BTBD1, BTG1, C14orf132, C14orf180, C16orf96, C1orf122, C1orf21, C1orf50, C2CD2, C5orf15, C5orf24, CA4, CABLES1, CABLES2, CACFD1, CACNA1C, CACNA1G, CACNA1H, CACNA2D1, CACNA2D2, CADM1, CADM3, CALD1, CAMK1G, CAMK2D,
CAMTA2, CAND2, CAP2, CAPN6, CARHSP1, CARMIL3, CASC3, CASD1, CASP6, CASP9, CASTOR2, CBARP, CBLB, CBLN4, CBX2, CBX8, CCAR2, CCDC136, CCDC157, CCDC42, CCDC71L, CCDC8, CCDC91, CCL2, CCL25,
CCN1, CCND2, CCNG2, CCNI, CCNJL, CD24, CD276, CD40, CD46, CD47, CD82, CD84, CD8A, CD99L2, CDC42BPA, CDC42EP1, CDH2, CDH6, CDIP1, CDK14, CDKN1B, CDKN1C, CDON, CELF2, CELF3,
CEP131, CERK, CERS4, CFC1, CFLAR, CGNL1, CGRRF1, CH25H, CHD3, CHMP1B, CHN1, CHP1, CHPF2, CHST11, CHST14, CHST15, CHST2, CHST4, CHSY3, CITED2, CLCF1, CLCN4, CLCN5, CLIC1, CLIC4,
CLIC6, CLIP2, CLIP3, CLMP, CLU, CMTM3, CMTM8, CNGB3, CNKSR2, CNKSR3, CNN1, CNN2, CNTLN, COG5, COL11A1, COL22A1, COL26A1, COL4A1, COL4A2, COLEC10, COLEC12, COMMD3, CPD, CPEB2, CPLX2,
CPM, CPNE7, CPT1B, CPXM1, CRACD, CRB2, CRHR1, CRTC3, CRYBG1, CSK, CSNK1D, CSRP3, CTDSP2, CTDSPL, CTIF, CTSE, CTTN, CTTNBP2, CTTNBP2NL, CTXN1, CUEDC1, CUX2, CXCR4, CXXC4, CYP4B1,
DACT1, DAP, DBN1, DBNDD1, DCAF5, DCAF6, DCAF8, DCHS1, DDAH2, DDR1, DDX50, DECR1, DENND2A, DENND5B, DES, DGKK, DHX34, DIO3, DIS3L2, DIXDC1, DKK1, DLG3, DLG4, DMPK, DNAAF9,
DNAH3, DNAJB4, DNAJC1, DNAJC3, DNAJC5, DNAL1, DOCK11, DOK4, DPP8, DPYSL2, DPYSL3, DPYSL5, DSC2, DSPP, DTX3, DUSP2, DUSP22, DUSP4, DYNC1I2, DYRK1B, DYRK2, DYSF, DZIP1, DZIP1L, E2F5,
EBF4, EDAR, EDIL3, EEF2K, EEIG2, EFEMP2, EFHC1, EFNA1, EFNA2, EFNA5, EFNB2, EFS, EGFL7, EGFLAM, EGLN1, EGR1, EHBP1, EIF4G3, ELF1, ELF2, EMCN, EME2, EML1, EMP2, ENDOV,
ENPP1, EPB41, EPB41L3, EPB41L5, EPHA7, EPHB2, EPHB3, EPHB4, EPS15, ERAP1, ERBB2, ERICH3, ERRFI1, ESRRG, ETS1, ETV6, EVI5L, EVL, EXOC7, EXTL3, F2R, FABP1, FADS2, FAF2, FAM107A,
FAM120B, FAM13A, FAM149B1, FAM171A1, FAM171A2, FAM193B, FAM8A1, FARP1, FAT3, FBH1, FBLN1, FBLN2, FBN1, FBN2, FBXL12, FBXL20, FBXL7, FBXO11, FBXO32, FBXO36, FBXW8, FCHO2, FGB, FGF10, FGF19,
FGFR1, FGFR2, FGFR3, FGFRL1, FGGY, FHL1, FIGN, FIGNL2, FILIP1, FKBP7, FKRP, FLNC, FLOT1, FLRT2, FLRT3, FLT4, FLYWCH1, FNDC4, FOSL2, FOXA1, FOXJ2, FOXN3, FOXO4, FRAT1, FREM1,
FREM3, FRMD4B, FRMD6, FSTL1, FTCD, FURIN, FXYD3, FXYD6, FYN, FZD1, FZD2, FZD4, GABRE, GALNT1, GALNT7, GAS1, GATA2, GATA3, GATA4, GATA6, GBE1, GDF11, GDF2, GDI1, GDNF,
GDPD5, GFRA2, GGT7, GHRL, GIMAP4, GJC2, GLI3, GNA12, GNAO1, GNAQ, GNAS, GNB4, GNG12, GOLGA1, GOLIM4, GPAT3, GPC1, GPC2, GPC3, GPC6, GPM6A, GPR137B, GPR153, GPR161, GPR17,
GPR173, GPRC5C, GPSM1, GPX8, GRAMD1A, GRAMD2B, GRB10, GREB1, GREB1L, GRIA4, GRIK5, GRINA, GRIP1, GRK3, GRM8, GSK3B, GSKIP, GSN, GTF2I, GTF2IRD1, GTF2IRD2, GTPBP2, GULP1, GYG1, H1-0,
HABP4, HAS2, HBP1, HCN4, HDAC6, HDAC7, HECA, HECTD2, HEPH, HERPUD2, HEXD, HEY2, HGSNAT, HHIP, HIF3A, HIP1, HIVEP2, HLA-DOA, HM13, HMBOX1, HMCN1, HMG20A, HMGA2, HMGB3, HNRNPH3,
HOMEZ, HOOK3, HOXB1, HP1BP3, HS6ST2, HSD11B2, HSPA12B, HSPA4L, HTR2A, HYCC1, ICAM2, ID2, ID4, IER5, IFNAR1, IFT140, IFT172, IFT25, IFT52, IFT81, IGF1R, IGF2BP2, IGF2BP3, IGF2R, IGFBP5,
IGLON5, IKBKB, IKZF2, IL10RA, IL10RB, IL11RA, ILK, INAFM2, INKA1, INKA2, INPP4A, INPP4B, INPP5E, INPP5F, INPP5K, INPPL1, INSR, INTS6L, INVS, IP6K1, IP6K2, IRGQ, IRS1, IRS2, ITFG1,
ITGB5, ITGB8, ITIH2, ITM2A, ITM2C, ITPR2, ITPRIP, ITSN1, JAK1, JAK2, JCAD, JPH2, JUN, KANK1, KANSL1L, KATNAL1, KATNIP, KCNAB2, KCNIP3, KCNJ5, KCNK16, KCNK3, KCNK9, KCNMB4, KCNN1,
KCNN3, KCNQ3, KCNQ5, KCP, KCTD1, KCTD10, KCTD11, KCTD15, KCTD9, KDM4B, KDR, KHNYN, KIAA0232, KIAA0319L, KIAA1755, KIDINS220, KIF1A, KIF1C, KIF21A, KIF26B, KIF3A, KIF5C, KITLG, KIZ, KLC1,
KLF6, KLF7, KLHDC2, KLHDC7A, KLHDC8B, KLHL13, KLHL18, KLHL23, KLHL24, KLHL5, KLHL6, KLHL9, KMT2E, KREMEN1, KRT18, KRT19, KRT7, KRT8, L3MBTL3, LAD1, LAMB1, LARGE1, LATS2, LCLAT1, LCP1,
LDLRAD1, LEF1, LEMD2, LENG8, LETM2, LGALS2, LGI4, LGR5, LHFPL1, LHFPL2, LIMD2, LIMS1, LITAF, LIX1L, LMAN2L, LMBRD1, LMO2, LMOD1, LOC728392, LPAR1, LPAR6, LRATD2, LRMDA, LRP3, LRRC3,
LRRC41, LRRC58, LRRC75A, LRRC8B, LRRC8C, LRRK1, LRRN4, LSM14B, LTBP1, LTK, LZTR1, LZTS2, MACROH2A2, MAFF, MAFK, MAGED1, MAGED2, MAGEH1, MAGEL2, MAGT1, MALT1, MAML1, MAML2, MAML3, MAN2A2,
MANEA, MAP1B, MAP3K11, MAP3K13, MAP4K4, MAPK8, MAPK8IP3, MAPKAP1, MAPKAPK2, MAPRE3, MARCKS, MARK1, MARVELD1, MAS1, MASP1, MATCAP1, MBP, MCFD2, MCRIP1, MDFI, MED12, MEF2A, MEF2C, MEF2D, MEGF9,
MEIS1, MEIS2, MEIS3, MEX3A, MEX3B, MFAP2, MFAP3, MFAP4, MFHAS1, MGAM, MICAL1, MICAL2, MICALL1, MICU2, MINDY4, MKLN1, MLLT10, MLLT3, MLYCD, MMD, MMP15, MMP2, MMP9, MN1, MOGAT2,
MOSPD1, MPDZ, MPP2, MPPED2, MPRIP, MPZL1, MRC2, MROH2A, MSH5, MSL1, MSL3, MTCH1, MTERF3, MTSS2, MTURN, MTX3, MXD1, MXD4, MXI1, MXRA8, MYCBP2, MYO18B, MYO1B, MYO6, MYOZ2,
NADK2, NAGA, NAGLU, NALF1, NARF, NAV2, NBEA, NBL1, NCAM1, NCK2, NCKAP5, NCOA2, NCS1, NDFIP2, NDN, NDNF, NDST2, NEDD9, NEK9, NENF, NEO1, NES, NEXN, NFATC1, NFATC4,
NFXL1, NINL, NKD1, NKX2-1, NKX2-6, NLGN2, NOG, NOTCH3, NOVA1, NPAS4, NPC1, NPNT, NPS, NREP, NSD2, NSG2, NSMAF, NSMF, NTNG1, NUAK1, NUMB, NXPE4, NYNRIN, OAF, OBI1,
OBSL1, OLFM4, OPHN1, OPN3, OSBPL5, OSBPL6, OXSR1, P2RX4, P3H2, P4HA1, P4HA2, PABIR1, PACS2, PADI3, PAFAH1B2, PAIP1, PALLD, PAPSS1, PARD6B, PARM1, PARP11, PARP6, PARP8, PATJ, PBX1,
PBX2, PBX3, PBXIP1, PCDH1, PCDH11X, PCDH17, PCDH18, PCDHA10, PCDHB15, PCDHGC3, PCED1A, PCMTD2, PCNX1, PCSK7, PCSK9, PCTP, PDCD4, PDE3A, PDE4C, PDE5A, PDE6C, PDGFB, PDGFRA, PDLIM3, PDLIM4,
PDP1, PDPN, PDZRN3, PEA15, PELI2, PELI3, PERM1, PGAM2, PGAP3, PGAP4, PGF, PGGHG, PGM1, PGRMC1, PHC2, PHF1, PHF10, PHF20L1, PHF21A, PHF24, PHLDA1, PHLDB1, PHLDB2, PIAS1, PIK3IP1,
PIK3R3, PINK1, PIP4P2, PJA1, PJA2, PKIA, PKNOX2, PLAGL2, PLAT, PLCG1, PLCL1, PLD2, PLD5, PLEKHA5, PLEKHA6, PLEKHG1, PLEKHG2, PLEKHG3, PLEKHH3, PLEKHM2, PLEKHM3, PLEKHN1, PLEKHO1, PLOD2, PLPP3,
PLPP6, PLPPR3, PLS3, PLSCR3, PLXDC2, PLXNA2, PLXND1, PNPLA7, PNRC1, PODXL, PODXL2, POFUT1, POGK, POGLUT3, POLG, POU6F1, PPARG, PPHLN1, PPM1L, PPP1R13B, PPP1R16B, PPP1R17, PPP1R3A, PPP1R3D, PPP1R3F,
PPP2R3A, PPP3CA, PPP6R2, PPT2, PRAG1, PREX1, PRICKLE1, PRKACB, PRKAR1A, PRKAR2B, PRKCD, PRKCE, PRKCH, PRMT2, PRNP, PRR29, PRRC1, PRRG1, PRRX2, PRTG, PRXL2C, PSCA, PTBP2, PTCH1, PTH1R,
PTK2, PTN, PTPN13, PTPN18, PTPN9, PTPRE, PTPRM, PTPRS, PTTG1IP, PURG, PWWP3B, PXDN, PYGO1, QSOX1, R3HDM4, RAB10, RAB11FIP3, RAB2B, RAB34, RAB36, RAB3IL1, RAB6A, RAB7B, RABGAP1L, RABL6,
RAMP2, RAP1GDS1, RAP2A, RAP2C, RASGRP3, RASSF2, RBFOX2, RBM15B, RBM18, RBM20, RBM46, RBM5, RBMS1, RCBTB2, RCN1, RCN2, RCOR3, RCSD1, RDH10, RDX, RECK, REEP1, REEP3, REEP5, REN,
RFTN1, RFX3, RGL1, RGP1, RGS10, RGS12, RGS17, RGS3, RGS4, RHAG, RHBDF1, RHOB, RHOBTB3, RHOQ, RHOU, RIN3, RIPK2, RMDN1, RNASE12, RNF122, RNF130, RNF144A, RNF157, RNF19A, RNF217,
RNF24, RNF38, ROR1, ROR2, RORA, RPGR, RPRM, RPS6KA2, RPS6KA3, RRAGD, RTN3, RTN4RL1, RUFY3, RXRA, RYR2, S100A1, SALL2, SAMD14, SAMD5, SARAF, SASS6, SATB1, SCAMP1, SCMH1, SCN7A,
SDCBP, SDK2, SEC63, SELENON, SELENOO, SEMA3E, SEMA3F, SEMA4C, SEMA6A, SENP6, SEPTIN5, SEPTIN6, SEPTIN8, SERINC1, SERINC3, SERINC5, SERPINE2, SERPINH1, SERTAD4, SESN3, SESTD1, SETBP1, SETD7, SFI1, SFXN3,
SGIP1, SGPL1, SGSM1, SH2D3C, SH3BGR, SH3BGRL, SH3BP5, SH3GLB1, SH3KBP1, SH3PXD2B, SH3RF1, SHANK3, SHC2, SHH, SIKE1, SIPA1L1, SIRPA, SKA2, SKIDA1, SLC12A5, SLC12A6, SLC15A2, SLC16A2, SLC16A3, SLC17A5,
SLC22A23, SLC22A3, SLC25A37, SLC25A51, SLC26A7, SLC2A1, SLC2A8, SLC30A9, SLC35G2, SLC38A6, SLC39A8, SLC43A1, SLC44A2, SLC46A3, SLC4A2, SLC5A3, SLC6A4, SLC6A9, SLC7A11, SLC8A2, SLC9A6, SLC9D1, SLITRK6, SMAD3, SMAD4,
SMAD6, SMARCC2, SMARCE1, SMIM10L1, SMIM14, SMIM19, SMO, SMPD1, SMYD1, SNAP23, SNN, SNRK, SNX19, SNX25, SNX33, SNX6, SNX9, SOAT1, SOCS5, SORBS3, SORCS2, SORT1, SOS2, SOX11, SOX12,
SOX17, SOX4, SPAG4, SPART, SPATA13, SPDEF, SPECC1, SPEG, SPIRE1, SPPL2A, SPSB4, SPTLC3, SREK1IP1, SRGAP1, SS18L1, SSBP2, SSBP3, ST3GAL1, ST3GAL6, ST6GAL1, ST6GALNAC3, STAC3, STARD10, STAT5B, STBD1,
STC2, STK25, STK33, STK39, STOM, STOX2, STX17, STX2, STX5, STX6, STX7, STXBP1, STXBP4, STXBP5, STXBP6, SUFU, SULF1, SUN2, SUSD5, SV2A, SYNE2, SYNGAP1, SYT8, SYTL2, TACSTD2,
TANC2, TANK, TAS2R3, TBC1D16, TBC1D5, TBC1D9B, TBX20, TBX5, TCAF1, TCEAL9, TCF12, TCF7L2, TCN2, TCP11L1, TDRD3, TDRD7, TEAD2, TEAD3, TECPR2, TEKT3, TENT5A, TES, TET3, TGDS, TGFA,
TGFB2, TGFBR1, TGFBR3, THAP2, THBS1, THBS3, THRA, THSD4, TIMP2, TIMP3, TLN2, TM9SF3, TM9SF4, TMC7, TMCC1, TMCC2, TMEM123, TMEM132A, TMEM132C, TMEM156, TMEM158, TMEM164, TMEM171, TMEM176A, TMEM176B,
TMEM184A, TMEM196, TMEM276, TMEM44, TMEM65, TMEM8B, TMPRSS2, TMTC2, TNFAIP3, TNFAIP8, TNFRSF19, TNFRSF1A, TNFSF4, TNNC1, TNNI1, TOM1L2, TOP2B, TP53INP2, TPBG, TPM1, TPM2, TPM4, TRAFD1, TRAPPC14, TRAPPC9,
TRDN, TREM1, TRERF1, TRIL, TRIM3, TRIM32, TRIM35, TRIM39, TRIM44, TRIM55, TRIM56, TRIM68, TRIO, TRPC1, TSC22D3, TSKU, TSPAN11, TSPAN12, TSPAN14, TSPAN2, TSPYL1, TSPYL4, TTBK2, TTC17, TTC3,
TTC8, TTC9, TTN, TTR, TTYH3, TUBGCP2, TWIST1, TWSG1, UBASH3B, UBE2E2, UBE2H, UBE2J1, UBE2R2, UBQLN2, UGGT2, UHRF2, ULK2, UNC5A, UNC5B, URGCP, USP11, USP22, USP25, USP27X, USP29,
USP3, USP47, UST, UVSSA, VAMP5, VAMP8, VASN, VAV3, VCAN, VEGFA, VEZF1, VEZT, VGLL4, VIL1, VLDLR, VOPP1, VPS37A, VRTN, VSIG10L, VSTM2B, VTI1A, VWA7, VWCE, WARS2, WDFY4,
WDR19, WDR26, WDR86, WIPI1, WLS, WNK4, WNT2, WNT5A, XKR4, XPR1, YAF2, YPEL2, ZBTB10, ZBTB20, ZBTB22, ZBTB39, ZBTB4, ZBTB46, ZBTB5, ZC3H6, ZC3HAV1L, ZCCHC3, ZDHHC1, ZEB2, ZER1,
ZFAND3, ZFHX4, ZFP28, ZFPM1, ZFTA, ZFYVE1, ZFYVE16, ZHX1, ZHX2, ZHX3, ZMYM6, ZMYND11, ZNF251, ZNF260, ZNF280D, ZNF282, ZNF3, ZNF319, ZNF358, ZNF362, ZNF395, ZNF397, ZNF449, ZNF467, ZNF503,
ZNF512, ZNF516, ZNF521, ZNF579, ZNF608, ZNF618, ZNF629, ZNF652, ZNF703, ZNF76, ZNF768, ZNF782, ZNF787, ZNF821, ZNF839, ZNF865, ZNRF1, ZSCAN2, ZSWIM4, ZSWIM6, ZSWIM8, ZWINT
